Organism: Homo sapiens
Source: Harmonizome dataset Carcinogenome Chemical Perturbation Carcinogenicity Signatures
Set type: small molecule perturbation
Association: gene-small molecule perturbation associations by differential expression of gene following small molecule perturbation
Measurement: gene expression by L1000 assay

Increased expression (17):
CCL2 ADRB2 TIAM1 CYCS MAP3K4 NOL3 ABHD6 KIF5C MEST KLHL9 STIMATE LOC122526780 GARRE1 NUP133 GRWD1 IKZF1 TBPL1

Decreased expression (24):
CDKN1B, HSD17B11, PECR, DNAJA3, NRIP1, TLR4, HMGCS1, ATP6V1D, BDH1, RFC2, IDH1, CPNE3, FHL2, LAP3, PLA2G15, VCY1B, FSCN3, PKIG, DCK, SNX11, GRK1, EDEM1, HOXA5, ABL1

Gene list: CRCGN009_HEPG2_24H:M08
hydrazobenzene 20.2 um perturbation at 24 h in HEPG2 (Carcinogenome)
